# BRD-K41116634

Organism: Homo sapiens
Source: Harmonizome dataset LINCS L1000 CMAP Chemical Perturbation Consensus Signatures
Set type: small molecule perturbation
Association: gene-small molecule associations by differential expression of gene following small molecule perturbation
Measurement: gene expression by L1000 assay

Increased expression (208):
HS2ST1, KCTD9, EXOG, RBBP7, ZDHHC17, GAA, CLCN5, MEAF6, TWF1, TBK1, ZFAND6, YTHDC2, TRIM33, CCL2, OXSR1, AGA, PTBP2, TDG, NGLY1, STXBP3, GMFB, ZNF451, ZCCHC10, ZFYVE16, TMEM165,
AHI1, CENPQ, SDF2, SNX4, SUB1, COQ3, C5orf15, CRLF3, WWOX, UNC50, IMPA1, SLC35F5, TCEAL1, YIPF6, C1GALT1C1, CDC23, VPS4B, TRAPPC13, MAN2B1, RALGAPA1, SIAH1, SMC5, GNG10, SEPTIN7, GABARAPL2,
DHRS7, PLK4, METTL4, NOVA1, GCC2, MRS2, CCL8, VBP1, CD209, NAE1, GDAP2, ARHGAP5, EIF5A2, SEC24A, MBIP, YOD1, RINT1, ITGA9, C1QB, FERRY3, PRPSAP2, MATN2, C10orf88, KAT2B, KIN,
UFSP2, MMP26, ADAMTS9, GAGE1, SLC30A10, MOB1A, RFK, BLVRA, CTNS, DNAJC12, HSDL2, ARMCX5, PROX1, UQCRC2, SLC6A2, BNIP3L, NAT1, BPNT1, PHYH, CCL13, FASTKD3, KCNK10, VAMP7, DYNC1LI1, SACM1L,
LEMD3, SECISBP2L, CRYGB, TMED2, APOOL, PCSK5, YEATS4, COPS3, ACTR10, OGN, KLHL7, GOSR1, CHUK, MIS12, PHLPP2, CHMP2B, DCAF13, AKTIP, OSTM1, ASTE1, TAAR5, CPB1, PCSK1, PSIP1, TRH,
KANSL2, PCNX4, SCML2, PKNOX2, OXSM, TBC1D15, C1QA, FPGT, TRIM37, LAMP2, EOLA2, MYO9A, AAGAB, CRBN, TPK1, SPAST, CCDC47, CILK1, HLA-DRB6, TMEM14A, HMGN4, RRP15, PRKAG1, SNX10, BLTP3B,
STMN1, STX12, ZNF143, MMUT, PEX3, TMX1, FAM204A, LSAMP, PHF14, OR1G1, MED23, LIMS1, FASTKD5, RMDN3, EFCAB11, TMEM168, HCFC2, TMEM39A, CMC2, LACTB2, ARG2, DMTF1, NUP107, DDX52, ODR4,
RECQL, ZNF484, ATG14, ZBED8, CENPC, CCNA2, ALDOC, SPINK1, CEP97, FER, RHEBP1, PSMD9, C5orf22, SRP54, LAMA2, STX2, TMX4, GP5, NHS, ZNF180, BTBD7, ZNF140, CASP3, CXCL13, NEK7,
NIPSNAP3B, GAD1, GINS3, SLC30A1, CCNH, SLC25A46, DNAJB14, ASAH1

Decreased expression (205):
CBR1, FBXL18, RAB3D, THAP4, DEAF1, RUVBL2, HSP90B2P, ITGB5, PERP, STK25, CAPN1, ORAI2, DNAAF5, ZBTB7B, MARK2, NRSN2, KCNA3, KLC2, NOC2L, CD1D, UCHL1, PRKAR1B, MEN1, CSNK1G2, HSF1,
RFC2, SEMA3F, GSTP1, FEV, TTLL4, FBXO41, MTA2, MRPS34, CNOT3, DAZAP1, PPP1R14B, HMGA1, NCAPD2, OBSL1, PEA15, GALNT14, DBNDD1, ETS2, ZFTRAF1, VPS51, BTBD2, PIDD1, DVL1, TRIP6, AKR1B1,
BANF1, CHST15, DDX56, DDR1, ACTN1, STK16, GSTM2, ARAP1, MGAT4B, FTL, PILRB, SIRPB1, NCLN, MYO1B, TUBA4A, RBCK1, SDC1, ZNF276, GTF2IRD1, LRRC47, KRT6A, CNN2, ARHGEF17, WDR18, CDR2L,
CLUH, MAP3K11, PLPPR2, PTPRT, SLC3A2, SH3BP4, BCL11A, CIZ1, CTNNBIP1, TBC1D1, SMG5, ANAPC15, IRF2BP1, BFAR, NCF1C, POLR2E, TPM2, SUPT5H, TRIM46, SPTBN2, TNS4, ATF7IP, BCS1L, RFX1, SART1,
TGFB1, NSUN5, CDC37, SIPA1L3, TADA3, LRP5, EHBP1L1, SNAPC4, ALG12, ICAM3, INTS3, MALT1, DNMT3A, GJB3, CAPN10, STRN4, ARID1A, FBXL6, ZNRD2, HSPB1, RIC8A, RRAGA, ISG20L2, GSTM1, LILRA3,
EPHB6, EHMT2, S100A2, SF3B2, AKT2, GTF2F1, DPP3, CEACAM6, ALDH1L1, JAG2, MAL, CTBP1, MOCS3, ALKBH4, PORCN, SRM, GNB1, RUNX2, SMU1, XAF1, BRMS1, PPP1R13L, SLC29A2, RNF31, HSPBP1,
CDT1, CDC42SE1, GGTLC2, CPSF1, RIPK4, GRINA, PTMA, SHFL, PPDPF, CAPG, PEX6, ATP5F1D, IQCE, PLEC, NDUFS8, NUP62, N4BP3, CACNB3, SPHK2, RAB3B, ARL4C, SMARCAL1, PKD1, YBX3, LRFN4,
PRCC, QDPR, SLC2A4RG, CTIF, DCAKD, TRIM16, CDK6, SBF1, TRMT112, C1orf35, TP53, ZC3H4, UBE2G2, GPX4, PRR7, RAB11FIP5, TAF1C, NOL9, HACD3, SNRPA, EPB41L1, THY1, HRAS, ASMTL, PLEKHH3,
HOXA3, NCDN, DKK3, PDGFRB, EREG
